Chlordiazepoxide
Homo sapiens, Enrichr library LINCS L1000 Chem Pert Consensus Sigs

Set type: genes differentially expressed after treatment with a drug or compound
Resource: https://maayanlab.cloud/sigcom-lincs/#/Download

Up-regulated or higher (245):
ZFP36L1, ALDOB, OLFM4, FXYD2, PSMD2, CCNF, ITGA3, CFB, PIP5K1C, IGFBP4, AFF1, GNG11, PDZK1, SLC35E2B, HS2ST1, OLFM1, NOTCH2, PLPP1, GDF15, DCBLD2, MRTFB, AHR, MINPP1, AKR1B1, AKR1C2,
ENPP4, ARHGAP29, BAG6, PEG10, ITPRID2, IGFBP6, PDE2A, CLTC, CAMK2N1, WDR44, CD93, PDGFC, ENO2, MDFIC, REG1A, KYNU, KPNA2, KRT18, CTSH, CFI, LRIF1, LAMB1, P2RX5, SERPINA1, NUP85,
PLCB1, HOXB2, NR2F1, CLEC2B, DPYD, GCLC, CNOT4, RNASE6, BLVRB, SEZ6L2, AASDHPPT, FLRT3, AGT, DPP4, FZD2, AKR1C1, RYBP, IRF8, PTPRG, TFPI2, CA11, SLC47A1, NRIP1, TPBG, CDC20,
OPN3, MAGEB2, TF, SETBP1, GSTM3, SAV1, COBLL1, ITGA4, SSBP3, SIAH2, CLDND1, TGIF1, ALCAM, CDC42BPB, NFE2L2, DPP8, NRGN, PPP1R1A, REG1B, ARID1A, EPHX1, MRPL58, SALL1, NPY1R, TSPAN7,
FCER1A, PLVAP, BAZ1B, PDP1, COLEC12, DHX8, TIPARP, FAM234B, PTGER3, DHCR24, FAM149A, CD36, AKR1C3, LGALS2, MED13, ZBTB18, ENPEP, GNAI1, PLIN2, SLCO1B3, RALB, APOD, FNBP1L, ACVR1B, NHERF1,
SRC, MYOF, ZNF217, KDM3B, C3, TGM2, FUT8, PLPP2, KRT15, HNRNPH2, ANPEP, SLC30A1, IGFBP5, RAI2, TGFBR2, EXT1, CXCL14, FOXF1, PITPNC1, DUOX2, RBM15B, SEC14L1, PSMD12, ESR1, EXOC7,
TBC1D9, VOPP1, NTS, MAPT, NQO1, MMD, SNX10, ENPP2, ADAMTS1, AQP1, STUB1, ZNF318, IL6ST, PDZK1IP1, NPTX1, SLC3A1, CTSC, PRKAR2B, BEX1, PBX2, LDOC1, IPO13, CCL19, EHD2, NID1,
MAP4K4, COL4A5, FSD1, AGTR1, NETO2, PLK2, PLAT, ZMYM4, CDC27, ADH1B, TSPAN13, CX3CL1, CYTIP, CD200, PIEZO2, CD38, FUCA1, PMP22, GNAL, CDC42EP3, HMG20B, CA12, SFRP1, CCR2, PLK1,
TASOR, FBLN1, G6PD, TPSAB1, AGPAT1, RNF128, JPT1, AIM2, CYBRD1, JCHAIN, CYP1B1, TFPI, GBE1, TBC1D9B, MARCKSL1, PCF11, HUWE1, MET, ARHGEF3, WASF1, PDGFD, SPRY1, CHMP4A, CNPY3, RNPEP,
CPM, HHEX, HELZ, WNT5A, CAPG, SCPEP1, CASP1, CEP170, CDC34, PDK4, LDB2, ADCY1, RTN2, LASP1, SAMSN1, GCLM, MAOA, PPP2R5E, ASRGL1, PERP

Down-regulated or lower (244):
ABCA12, ABLIM1, ACAN, ACKR3, ACTA1, ACTA2, ADO, ADRB2, ALDH5A1, ALDOA, ANK2, APOBEC3A, ARG1, ARHGEF40, ASCL1, ATF3, ATP5MC2, ATP8B1, BAALC, BCL2A1, BHLHE41, BIK, BPHL, CADM1, CALML3,
CALML5, CAMP, CAPN3, CAST, CCN2, CCN4, CD52, CD9, CDC42SE1, CDKN2A, CEACAM5, CEACAM6, CEACAM7, CHL1, CLIC5, COG5, COL10A1, COL16A1, COL8A2, COL9A1, COL9A2, COMP, COQ8A, COX5A, COXFA4L2,
CRABP1, CRCT1, CRISP3, CSPG4, CSRP1, CSTA, CTSK, CTSW, CTTN, CXCL3, CXCL8, CYTL1, DDX3Y, DENR, DLD, DLK1, DNAJA1, DNAJB1, DPYSL3, DRC9, DSC2, DSC3, DSG1, DSTN, EGR2,
EIF1AY, EMILIN1, EMP1, ENPP1, EPB41L4B, EPHA3, EPYC, ERAP1, ESRP1, EYA2, EZR, FABP7, FBN1, FCGRT, FERMT1, FGFBP1, FKBP11, FLG, FOXO1, FXYD3, FXYD6, GATA6, GCH1, GLTP, GOLGA8A,
GPM6A, GPM6B, GRB7, GRK2, HAPLN1, HEPH, HOPX, HSP90AA1, HSPA8, HSPD1, IFI27, IFI6, IFRD1, IKBKE, IL11RA, IL1RN, IL36G, ISG15, JAG1, JUNB, KCTD12, KLF4, KLF5, KLHL21, KLK10,
KRT14, KRT16, KRT6A, LCK, LDHB, LMCD1, LRRC15, LRRN3, LY6D, LYRM4, LYZ, MAB21L2, MAP7, MAPKAPK5, MARCKS, MCL1, MFAP5, MICAL2, MMP9, MOAP1, MPO, MUC16, MUC5B, MXRA7, NCF2,
NDUFV1, NFATC3, NFIB, NPIPB3, NRN1, NSG1, ODC1, PAX5, PCDH9, PDE4DIP, PDIA3, PDZD2, PENK, PHYH, PI3, PIPOX, PKP1, PLAUR, PLBD1, PLCE1, POLR2I, POSTN, PPFIBP2, PPP2R3C, PRELP,
PRSS21, PRSS3, PTHLH, PTK6, PTN, RALGDS, RAMP1, RASSF2, RBM8A, RELB, RGCC, RPL36, RPS4Y1, RRAGD, S100A10, S100A2, S100A7, S100A9, S100P, SAMD4A, SCAND1, SCG5, SCRG1, SDF2L1, SERPINB1,
SERPINB3, SFRP4, SLC26A3, SLC2A5, SLC75A1, SNRPD1, SOBP, SORL1, SPINK1, SPINK5, SPRR1A, SPRR1B, SPRR2B, SPRR3, SRPRB, SRPX2, SSR3, STK10, TAGLN, TAGLN2, TENT5A, TFF3, TFRC, THBS4, TMEM100,
TNNC1, TOX, TRAF5, TREM1, TSPAN8, TSPO, TUBB2A, TUBB2B, TUFT1, TYRP1, VPS28, VPS37B, WSB2, WT1, XPNPEP1, ZMIZ1, ZNF160, ZNF423, ZNF721
